Organism: Homo sapiens
Source: DSigDB
Evidence: expression signature from Connectivity Map microarrays

Down in MCF7 cells (1):
ZNF652

Compound: mebhydrolin
